BRD-K50387473_XMD-892_MCF7_24_h_0.04_um
Homo sapiens, Harmonizome dataset LINCS L1000 CMAP Signatures of Differentially Expressed Genes for Small Molecules

Set type: small molecule perturbation
Association: gene-small molecule associations by differential expression of gene following small molecule perturbation
Measurement: gene expression by L1000 assay

Increased expression (44):
- 1060P11.3
- ALDH3A2 (aldehyde dehydrogenase 3 family member A2)
- ALOX5AP (arachidonate 5-lipoxygenase activating protein)
- APOC1 (apolipoprotein C1)
- C1S (complement C1s)
- C3 (complement C3)
- CCL20 (C-C motif chemokine ligand 20)
- CCL5 (C-C motif chemokine ligand 5)
- CLEC2B (C-type lectin domain family 2 member B)
- DACH1 (dachshund family transcription factor 1)
- DDX3Y (DEAD-box helicase 3 Y-linked)
- DEPTOR (DEP domain containing MTOR interacting protein)
- DIPK1A (divergent protein kinase domain 1A)
- DUSP1 (dual specificity phosphatase 1)
- EGFR (epidermal growth factor receptor)
- EIF1AY (eukaryotic translation initiation factor 1A Y-linked)
- ENO2 (enolase 2)
- H1-2 (H1.2 linker histone, cluster member)
- H2BC12 (H2B clustered histone 12)
- H2BC12L (H2B clustered histone 12 like)
- IGF1 (insulin like growth factor 1)
- KDM5D (lysine demethylase 5D)
- KIT (KIT proto-oncogene, receptor tyrosine kinase)
- LRRC17 (leucine rich repeat containing 17)
- NBL1 (NBL1, DAN family BMP antagonist)
- NKX3-1 (NK3 homeobox 1)
- OLFM4 (olfactomedin 4)
- PLXNC1 (plexin C1)
- PPIC (peptidylprolyl isomerase C)
- PRKAR2B (protein kinase cAMP-dependent type II regulatory subunit beta)
- RHOBTB3 (Rho related BTB domain containing 3)
- RPS4Y1 (ribosomal protein S4 Y-linked 1)
- S100A2 (S100 calcium binding protein A2)
- SCD5 (stearoyl-CoA desaturase 5)
- SERPINE2 (serpin family E member 2)
- SFRP1 (secreted frizzled related protein 1)
- SHC1 (SHC adaptor protein 1)
- SNAI2 (snail family transcriptional repressor 2)
- STC1 (stanniocalcin 1)
- TFPI2 (tissue factor pathway inhibitor 2)
- TGFB3 (transforming growth factor beta 3)
- WFDC2 (WAP four-disulfide core domain 2)
- ZBTB38 (zinc finger and BTB domain containing 38)
- ZNF318 (zinc finger protein 318)

Decreased expression (33):
FGFR2 UTP14A NLGN4X MT1E MT1F ERG NR4A2 MT1H SDC4 MT2A MT1HL1 ICAM2 CRELD2 MT1G ZBTB10 NLRP2 GGH CEACAM6 PXDN ADD3 IRS2 MT1X VDAC1 KCNK1 MT1M
KLF4 XIST ATF3 NEAT1 KLF6 FN1 AQP1 STAB1
